CPC001 PC3 24H-wortmannin-10.0
Homo sapiens, Enrichr library LINCS L1000 Chem Pert

Set type: genes differentially expressed after treatment with a drug or compound
Resource: https://clue.io/

Up-regulated or higher (131):
ERBB3, GJD2, CAPN10, GGCX, ENPEP, ADCYAP1, BTN3A3, CASP6, ETV2, LMO4, LINC00588, AKR1C1, GABBR2, INTS3, IDUA, AKAP13, H2BC8, AMDHD2, FDFT1, APEH, ZNF821, TOR1AIP1, SPAG7, KLHL9, IGF1R,
ITGB6, SLC25A46, PPP2R5D, CAPN9, DPM2, CALD1, NPHP4, ARID5B, EI24, S100A13, DTNA, ADD3, MISP, TMEM97, GFPT1, KDR, FZD9, HFE, ATXN2L, APOC1, DNAH6, AP1S1, ATF2, NNT, RAD50,
ANK1, ALOX5AP, ACO2, COMMD4, CDC45, DENR, PRR14, DST, DCTD, C11orf71, ALG12, GOSR1, SYNRG, GUF1, DTWD1, FUBP1, COX7A2, IFNGR1, PKP3, CTNNAL1, SPACA9, ENTREP3, GNA11, DHX38, CASP10,
HIP1R, GAL, ARID4B, NRSN2, CTAGE11P, JAG2, PNP, LINC03124, RELB, DPYSL3, PRCP, ASCL3, BEX4, ESM1, JPT2, RAE1, HCCS, CFH, CLIP1, DNAJC6, ASMT, DMRT1, ZWINT, DUSP22, AGK,
ZWILCH, HUS1, MFNG, CCNA2, CRYZ, IGHM, GCG, CD4, RAC2, SMAD3, GRIK1, PHKB, KIAA0894, ASPN, POP4, CSF2, APOE, FERMT2, HAVCR1, FBXO11, ARID1A, C6orf120, NRTN, TP53, CRH,
TCP11L1, GCLC, ARHGEF17, GRIN1, MTCL1, HSPH1

Down-regulated or lower (150):
ALOX12, GAPDH, CD84, ATP6V1D, DTNB, NENF, CD86, DPAGT1, HHEX, ZC2HC1C, C2CD2, EED, CASK, CDH18, CCND2, CDKL5, GABRG2, ITGB5, APOC4, TIMM17B, CES3, APPBP2, STK25, DDX28, EPS8L2,
ARHGEF40, RNMT, CHAT, LAGE3, H2AZ2, GRK3, GMIP, FRAT1, OXCT1, ACTR5, GTF2A1, CYP2W1, H2AC8, ATP5MJ, KDELR2, HAGH, CIZ1, ALOX12B, EIF3H, BTN3A1, ATP8B4, BCL6, DBN1, GTPBP4, GK,
FXYD3, TOR1A, CDYL, BRCA2, NR2E3, ABHD2, BBS4, DNAJC1, RRP12, ASNS, CENPA, DEGS1, CAMK2G, DKC1, CFLAR, HGFAC, COA1, CDC16, GNB3, TERF2IP, GNAS, STAT5B, GRID2, CR2, ACOT13,
FLJ11292, AMZ2, DCAKD, CLTA, APC2, ADAM5, APOA1, ARL1, APAF1, DNAJC4, ACTB, CADM4, COL5A1, PSME2, GUCA2B, GAP43, SLC1A4, IFNA2, ANXA5, TFDP1, INTS15, CD47, HAL, GPLD1, AMH,
ADCY1, EIF4G1, FRAT2, MYL9, AMT, ABCA2, INSIG1, ARHGDIB, GRN, WASF3, ASS1, COL4A6, EPHA4, DDX18, FERMT2, RPN1, C6orf47, SCRN1, CSH1, GFI1B, SACK1E, FGFR2, DUSP3, FUBP1, HMGCS1,
FUS, GPX7, BAD, CDKL3, DLX4, EIF4EBP1, CALR, FOLH1, GUCY1A2, GGTLC2, FGF18, UGDH, CLDN9, PRDX6, H2AC6, GPATCH3, HROB, ADCY2, GMPR2, LSR, ASB1, COLGALT2, ICMT, ERI2, PTPRC
